pheniramine-1492
Homo sapiens, Harmonizome dataset CMAP Signatures of Differentially Expressed Genes for Small Molecules

Set type: small molecule perturbation
Association: gene-small molecule associations by differential expression of gene following small molecule perturbation
Measurement: gene expression by microarray

Increased expression (99):
ACADS ADAMTS13 AHDC1 AMT ANKRD12 ANKRD2 APOE ARIH2 BAIAP2 BCKDHB C10orf95 CABIN1 CACNA2D2 CCNO CD40 CFLAR CLSTN3 CNMD CYP2C9 DEFA4 DNAJC16 E2F4 FAM169A FCMR FGFR3
GEMIN8 GREB1L H3C2 HLA-F HSPA6 IFT122 IL1R2 IL1RAP IL23A ING4 IQCE ISL1 KCNH2 KIT KLK13 KMT2A LMAN1 LPIN2 MAGOH2P MAP4 MAPKAPK2 MID1 MRTFA MUL1 NCOR2
NCR2 NCR3 NEMP1 NEUROD1 NEUROD4 NF2 NLRX1 NNT NPY4R NR6A1 OGDHL PIGN PKD1L1-AS1 PLCD1 PLPP3 POFUT1 POMT2 QPCTL RALGPS2 RBM34 RPS14 SCAPER SH3BP2 SLC17A7 SLC1A4
SLC2A9 SLC35C1 SOX15 ST3GAL4 ST3GAL5 STOML1 SWAP70 SYK SYT13 TAT TCF3 TCF4 TMEM80 TMOD1 TRIP11 TULP2 ULBP2 UTP25 WAS XKR8 YES1 ZFP36L2 ZNF16 ZNF821

Decreased expression (99):
ALOX12P2, ANXA2P3, ARMC6, B4GALT2, BCL2L11, C19orf73, C1orf105, CCDC186, CFD, CHML, CHST11, CLCN2, CLCN5, CLDN15, CLK1, CNR2, CRY2, DDX6, DEF6, DGAT1, DUSP13B, DUSP5, EPB41L5, FGD1, FGL1,
FLRT3, FOXN2, FUZ, GABRB2, GAMT, GNG4, GSTCD, GTF3C5, GUSBP3, H2AC13, HAUS6, IPO8, IRF6, JADE3, KCNK15, KIF20A, KLF7, KRI1, LIG4, LMBR1L, LNPEP, LOC202181, MBTPS2, MFSD11, MORN1,
MRPL44, NDST2, NKX3-2, NPFFR1, PDK1, PDP1, PHEX, PLEKHM2, PMCH, PP14571, PRELID3A, PRKCE, PRR14L, PRR4, PTK6, QSER1, RAB23, RAB36, RAB3IL1, RARS1, RBM41, REPS2, RIGI, SERPINA5, SERPINF1,
SLC12A6, SLC35F6, SLC46A3, SLC4A8, SLC68A1, SLC7A9, SLIT2, SMARCD3, SMU1, STEEP1, TIMP2, TM7SF3, TMEM53, TRAF2, TRAPPC14, TSC22D4, USP27X, VEGFB, VPS9D1, WFDC2, WWC2, ZNF571, ZNF747, ZNF816
